Organism: Homo sapiens
Source: Harmonizome dataset CMAP Signatures of Differentially Expressed Genes for Small Molecules
Set type: small molecule perturbation
Association: gene-small molecule associations by differential expression of gene following small molecule perturbation
Measurement: gene expression by microarray

Increased expression (98):
ACVR1B, ADGRA2, AQP6, ARHGEF15, ARHGEF28, ARTN, ATP10A, ATP2B2, BBLN, BMP2, BTN3A1, CA9, CACNA1I, CADM3, CCL19, CD5, CD79B, CD80, CD93, CDA, CEMIP, CLTA, COL6A1, CRHBP, CRISP2,
DENND1C, DISC1, DUSP4, DUSP6, DVL2, FCMR, FGFR1, GFI1, GGT1, GPATCH4, GPR183, GPSM3, GSTA1, GUCY2D, H6PD, HSD17B3, HSD3B2, ICA1, ICAM1, IGKC, IL36G, JCAD, KCNAB1, KHDRBS1, KIR2DS1,
KLK8, LILRB2, LIME1, LRRC37BP1, MADCAM1, MAFF, MALL, MARK4, NDUFB7, NPHS1, NYNRIN, OPRL1, PAX2, PDZK1IP1, PKD1L1-AS1, PKNOX1, PNPLA3, PPP2R2B, PRM2, REM1, RFX3, RGS11, RHAG, RIMS3, RORC,
RUNX1, S100A7, S100A8, SERPINA7, SH3BP2, SHFL, SLC1A3, SLC5A2, SPON1, SRRT, SSTR5, SSX3, STAT6, SUGP1, TRAPPC9, TREX1, TRIM31, UBE2NL, UCP1, ZNF280A, ZNF384, ZNF440, ZNF646

Decreased expression (98):
BRIP1, CD82, PLAC1, MTA2, RUNDC3B, KIF13A, KDM8, CFHR4, CALML5, GATA4, STK16, SEMA4A, ANKFY1, FBXO22, PLEKHA6, FAAH, SLC7A2, CCNK, AAAS, HOXC5, DPY19L1P1, ABCA7, PLA2G4C, IRAK4, RIBC2,
ABCB8, GPR143, H1-3, NME5, COPZ2, RNF39, SYCP2, PSG4, SPAG4, MAP3K2, RPA4, MDM4, MAGEB2, H3C7, SUV39H2, ITGA3, ARC, MXD3, NUDT18, RAB40AL, FFAR2, CDKAL1, EEF2KMT, MINDY3, IFT140,
TMLHE, ASAP1, GNA13, ROM1, ZNF682, ADAMTS13, DNMT3A, VASH2, CBX8, B3GNT2, HOXC8, KRT83, ZNF16, LYRM9, TENT5C, RAB3D, ZNF205, TFAP4, C19orf73, NACA2, NOL10, SYNC, USB1, METTL16, H4C6,
RAD54L2, DNM3, NALF1, ERN1, DENND2B, MTNAP1, BMP4, LOC730101, INO80D, FBXO31, OR12D2, RAB30, HERC6, HTR1F, RFXAP, CYP4B1, NPIPB3, GLCE, PCDHA6, FBXL7, SLC2A8, PIGH, MRPL44

Set: promazine-3927
